# FK866

Organism: Homo sapiens
Source: Enrichr library Proteomics Drug Atlas 2023
Set type: proteins whose abundance changes after treatment with a compound
Resource: https://www.nature.com/articles/s41587-022-01539-0

Up-regulated or higher (145):
- ABCA13 (ATP binding cassette subfamily A member 13)
- ACTN4 (actinin alpha 4)
- ADGRF1 (adhesion G protein-coupled receptor F1)
- AFF4 (ALF transcription elongation factor 4)
- ALG5 (ALG5 dolichyl-phosphate beta-glucosyltransferase)
- AMOT (angiomotin)
- AMOTL1 (angiomotin like 1)
- AMOTL2 (angiomotin like 2)
- ANAPC16 (anaphase promoting complex subunit 16)
- ANGEL1 (angel homolog 1)
- APOB (apolipoprotein B)
- ARHGAP44 (Rho GTPase activating protein 44)
- ATN1 (atrophin 1)
- AURKAIP1 (aurora kinase A interacting protein 1)
- AXIN1 (axin 1)
- BAG4 (BAG cochaperone 4)
- BHLHE40 (basic helix-loop-helix family member e40)
- BLZF1 (basic leucine zipper nuclear factor 1)
- C1D (C1D nuclear receptor corepressor)
- C2CD2 (C2 calcium dependent domain containing 2)
- CASC3 (CASC3 exon junction complex subunit)
- CCDC32 (coiled-coil domain containing 32)
- CCNB1 (cyclin B1)
- CCNB2 (cyclin B2)
- CCP110 (centriolar coiled-coil protein 110)
- CCPG1 (cell cycle progression 1)
- CD58 (CD58 molecule)
- CDCA3 (cell division cycle associated 3)
- CENPL (centromere protein L)
- CEP112 (centrosomal protein 112)
- CHST7 (carbohydrate sulfotransferase 7)
- CLTA (clathrin light chain A)
- CNPY2 (canopy FGF signaling regulator 2)
- CREBZF (CREB/ATF bZIP transcription factor)
- DAAM1 (dishevelled associated activator of morphogenesis 1)
- DERPC (DERPC proline and glycine rich nuclear protein)
- DIABLO (diablo IAP-binding mitochondrial protein)
- DNAH2 (dynein axonemal heavy chain 2)
- DPY30 (dpy-30 histone methyltransferase complex regulatory subunit)
- DUSP4 (dual specificity phosphatase 4)
- E2F7 (E2F transcription factor 7)
- EFNB2 (ephrin B2)
- EGR1 (early growth response 1)
- ENTPD2 (ectonucleoside triphosphate diphosphohydrolase 2)
- EREG (epiregulin)
- ERICH5 (glutamate rich 5)
- FKRP (fukutin related protein)
- FOSL1 (FOS like 1, AP-1 transcription factor subunit)
- FOSL2 (FOS like 2, AP-1 transcription factor subunit)
- GALNT11 (polypeptide N-acetylgalactosaminyltransferase 11)
- GATC (glutamyl-tRNA amidotransferase subunit C)
- GEM (GTP binding protein overexpressed in skeletal muscle)
- GEMIN7 (gem nuclear organelle associated protein 7)
- GID8 (GID complex subunit 8 homolog)
- GLRX5 (glutaredoxin 5)
- GRPEL2 (GrpE like 2, mitochondrial)
- H1-2 (H1.2 linker histone, cluster member)
- H3-3A (H3.3 histone A)
- HES1 (hes family bHLH transcription factor 1)
- HGH1 (HGH1 cochaperone)
- HMGCR (3-hydroxy-3-methylglutaryl-CoA reductase)
- HRH1 (histamine receptor H1)
- IFI30 (IFI30 lysosomal thiol reductase)
- ITPRIP (inositol 1,4,5-trisphosphate receptor interacting protein)
- IVNS1ABP (influenza virus NS1A binding protein)
- JPH1 (junctophilin 1)
- JPT1 (Jupiter microtubule associated homolog 1)
- JUN (Jun proto-oncogene, AP-1 transcription factor subunit)
- KIF22 (kinesin family member 22)
- KLHL18 (kelch like family member 18)
- KMT2C (lysine methyltransferase 2C)
- KRTCAP3 (keratinocyte associated protein 3)
- L3MBTL2 (L3MBTL histone methyl-lysine binding protein 2)
- LAMTOR4 (late endosomal/lysosomal adaptor, MAPK and MTOR activator 4)
- LIFR (LIF receptor subunit alpha)
- MED22 (mediator complex subunit 22)
- MEST (mesoderm specific transcript)
- MIEN1 (migration and invasion enhancer 1)
- MMGT1 (membrane magnesium transporter 1)
- MRPL19 (mitochondrial ribosomal protein L19)
- MTF1 (metal regulatory transcription factor 1)
- MYL3 (myosin light chain 3)
- NFE2L1 (NFE2 like bZIP transcription factor 1)
- NFE2L2 (NFE2 like bZIP transcription factor 2)
- NLRC3 (NLR family CARD domain containing 3)
- NUSAP1 (nucleolar and spindle associated protein 1)
- OGT (O-linked N-acetylglucosamine (GlcNAc) transferase)
- ORC3 (origin recognition complex subunit 3)
- OSGIN1 (oxidative stress induced growth inhibitor 1)
- PBK (PDZ binding kinase)
- PCGF1 (polycomb group ring finger 1)
- PDSS1 (decaprenyl diphosphate synthase subunit 1)
- PER2 (period circadian regulator 2)
- PEX19 (peroxisomal biogenesis factor 19)
- PIGW (phosphatidylinositol glycan anchor biosynthesis class W)
- PLAUR (plasminogen activator, urokinase receptor)
- POLE4 (DNA polymerase epsilon 4, accessory subunit)
- POLR2H (RNA polymerase II, I and III subunit H)
- POLR2I (RNA polymerase II subunit I)
- PPP1R15A (protein phosphatase 1 regulatory subunit 15A)
- PPP1R3D (protein phosphatase 1 regulatory subunit 3D)
- PPP4R4 (protein phosphatase 4 regulatory subunit 4)
- PSEN2 (presenilin 2)
- PTBP1 (polypyrimidine tract binding protein 1)
- PTMA (prothymosin alpha)
- PTRHD1 (peptidyl-tRNA hydrolase domain containing 1)
- PYROXD1 (pyridine nucleotide-disulphide oxidoreductase domain 1)
- RABEP2 (rabaptin, RAB GTPase binding effector protein 2)
- RAD51B (RAD51 paralog B)
- RBMS2 (RNA binding motif single stranded interacting protein 2)
- RBX1 (ring-box 1)
- RGS19 (regulator of G protein signaling 19)
- RNF146 (ring finger protein 146)
- RPL26 (ribosomal protein L26)
- SATB1 (SATB homeobox 1)
- SEPTIN7 (septin 7)
- SERF2 (small EDRK-rich factor 2)
- SERPINE1 (serpin family E member 1)
- SH3BP5 (SH3 domain binding protein 5)
- SIVA1 (SIVA1 apoptosis inducing factor)
- SLC38A2 (solute carrier family 38 member 2)
- SLC6A17 (solute carrier family 6 member 17)
- SLF2 (SMC5/6 complex localization factor 2)
- SNX24 (sorting nexin 24)
- SP100 (SP100 nuclear body protein)
- SPTB (spectrin beta, erythrocytic)
- SQSTM1 (sequestosome 1)
- ST7 (suppression of tumorigenicity 7)
- STC2 (stanniocalcin 2)
- TERF1 (telomeric repeat binding factor 1)
- TIMM8B (translocase of inner mitochondrial membrane 8 homolog B)
- TMBIM6 (transmembrane BAX inhibitor motif containing 6)
- TNKS (tankyrase)
- TPST2 (tyrosylprotein sulfotransferase 2)
- TPX2 (TPX2 microtubule nucleation factor)
- TRIM23 (tripartite motif containing 23)
- TTLL4 (tubulin tyrosine ligase like 4)
- TTLL7 (tubulin tyrosine ligase like 7)
- UBE2C (ubiquitin conjugating enzyme E2 C)
- UROS (uroporphyrinogen III synthase)
- VWA5B2 (von Willebrand factor A domain containing 5B2)
- WSB1 (WD repeat and SOCS box containing 1)
- YIF1A (Yip1 interacting factor homolog A, membrane trafficking protein)
- ZDHHC18 (zDHHC palmitoyltransferase 18)
- ZNF22 (zinc finger protein 22)

Down-regulated or lower (145):
- PRELID1 (PRELI domain containing 1)
- SRGAP3 (SLIT-ROBO Rho GTPase activating protein 3)
- FAM241B (family with sequence similarity 241 member B)
- TRAF7 (TNF receptor associated factor 7)
- GATA6 (GATA binding protein 6)
- TOR1AIP2 (torsin 1A interacting protein 2)
- TNFAIP1 (TNF alpha induced protein 1)
- DUSP22 (dual specificity phosphatase 22)
- PTPRJ (protein tyrosine phosphatase receptor type J)
- TINAGL1 (tubulointerstitial nephritis antigen like 1)
- KANK3 (KN motif and ankyrin repeat domains 3)
- NKIRAS1 (NFKB inhibitor interacting Ras like 1)
- RLIM (ring finger protein, LIM domain interacting)
- PXDN (peroxidasin)
- RNF13 (ring finger protein 13)
- ABHD2 (abhydrolase domain containing 2, acylglycerol lipase)
- AZIN1 (antizyme inhibitor 1)
- CR2 (complement C3d receptor 2)
- SZT2 (SZT2 subunit of KICSTOR complex)
- MIIP (migration and invasion inhibitory protein)
- SYTL2 (synaptotagmin like 2)
- RHOBTB3 (Rho related BTB domain containing 3)
- MSLN (mesothelin)
- SHC4 (SHC adaptor protein 4)
- MKNK2 (MAPK interacting serine/threonine kinase 2)
- HSPG2 (heparan sulfate proteoglycan 2)
- DHRSX (dehydrogenase/reductase X-linked)
- EID2 (EP300 interacting inhibitor of differentiation 2)
- NMRAL1 (NmrA like redox sensor 1)
- TRIM35 (tripartite motif containing 35)
- ZNF770 (zinc finger protein 770)
- CCND1 (cyclin D1)
- PRAME (PRAME nuclear receptor transcriptional regulator)
- NRIP1 (nuclear receptor interacting protein 1)
- KLHDC2 (kelch domain containing 2)
- BAHD1 (bromo adjacent homology domain containing 1)
- NCOA6 (nuclear receptor coactivator 6)
- RASSF3 (Ras association domain family member 3)
- DMGDH (dimethylglycine dehydrogenase)
- INPP5E (inositol polyphosphate-5-phosphatase E)
- N4BP2L2 (NEDD4 binding protein 2 like 2)
- LRP10 (LDL receptor related protein 10)
- SIRT7 (sirtuin 7)
- NIPSNAP3A (nipsnap homolog 3A)
- OSER1 (oxidative stress responsive serine rich 1)
- TENT5A (terminal nucleotidyltransferase 5A)
- BRD8 (bromodomain containing 8)
- MARCHF7 (membrane associated ring-CH-type finger 7)
- MMADHC (metabolism of cobalamin associated D)
- ATF6B (activating transcription factor 6 beta)
- KLHL21 (kelch like family member 21)
- KLK6 (kallikrein related peptidase 6)
- POF1B (POF1B actin binding protein)
- SEC14L1 (SEC14 like lipid binding 1)
- DENND2D (DENN domain containing 2D)
- CDC25B (cell division cycle 25B)
- PTOV1 (PTOV1 extended AT-hook containing adaptor protein)
- SNX10 (sorting nexin 10)
- ANKEF1 (ankyrin repeat and EF-hand domain containing 1)
- UHMK1 (U2AF homology motif kinase 1)
- DGKD (diacylglycerol kinase delta)
- INPP5J (inositol polyphosphate-5-phosphatase J)
- ZNF552 (zinc finger protein 552)
- CCND3 (cyclin D3)
- TOB1 (transducer of ERBB2, 1)
- TRNP1 (TMF1 regulated nuclear protein 1)
- ZNF296 (zinc finger protein 296)
- SPIN2B (spindlin family member 2B)
- NAA38 (N-alpha-acetyltransferase 38, NatC auxiliary subunit)
- ZMYND19 (zinc finger MYND-type containing 19)
- SOX4 (SRY-box transcription factor 4)
- ALDH1L2 (aldehyde dehydrogenase 1 family member L2)
- HSD11B2 (hydroxysteroid 11-beta dehydrogenase 2)
- DHRS1 (dehydrogenase/reductase 1)
- FYTTD1 (forty-two-three domain containing 1)
- UBL5 (ubiquitin like 5)
- RFXAP (regulatory factor X associated protein)
- CEP55 (centrosomal protein 55)
- LYSMD3 (LysM domain containing 3)
- NCKAP5L (NCK associated protein 5 like)
- IFFO1 (intermediate filament family orphan 1)
- GPATCH2L (G-patch domain containing 2 like)
- MAGEA6 (MAGE family member A6)
- CYP24A1 (cytochrome P450 family 24 subfamily A member 1)
- CINP (cyclin dependent kinase 2 interacting protein)
- BBS10 (Bardet-Biedl syndrome 10)
- GATA2 (GATA binding protein 2)
- OSBPL1A (oxysterol binding protein like 1A)
- CCM2 (CCM2 scaffold protein)
- MID1IP1 (MID1 interacting protein 1)
- SEPTIN6 (septin 6)
- TGDS (TDP-glucose 4,6-dehydratase)
- PHF13 (PHD finger protein 13)
- GPRASP2 (G protein-coupled receptor associated sorting protein 2)
- TSPYL2 (TSPY like 2)
- LRP5 (LDL receptor related protein 5)
- RAPGEF1 (Rap guanine nucleotide exchange factor 1)
- FTL (ferritin light chain)
- SCNN1A (sodium channel epithelial 1 subunit alpha)
- LAMB2 (laminin subunit beta 2)
- IFFO2 (intermediate filament family orphan 2)
- ITM2B (integral membrane protein 2B)
- ALDH1L1 (aldehyde dehydrogenase 1 family member L1)
- CEP57 (centrosomal protein 57)
- NCOA4 (nuclear receptor coactivator 4)
- ZBTB5 (zinc finger and BTB domain containing 5)
- COA5 (cytochrome c oxidase assembly factor 5)
- MAGEF1 (MAGE family member F1)
- PLD1 (phospholipase D1)
- ZNF580 (zinc finger protein 580)
- KLF5 (KLF transcription factor 5)
- ASIC1 (acid sensing ion channel subunit 1)
- AKT1S1 (AKT1 substrate 1)
- CUL7 (cullin 7)
- ODC1 (ornithine decarboxylase 1)
- NDE1 (nudE neurodevelopment protein 1)
- GPANK1 (G-patch domain and ankyrin repeats 1)
- RER1 (retention in endoplasmic reticulum sorting receptor 1)
- CRY1 (cryptochrome circadian regulator 1)
- TDG (thymine DNA glycosylase)
- JAK1 (Janus kinase 1)
- MYL9 (myosin light chain 9)
- IER5 (immediate early response 5)
- IRAK2 (interleukin 1 receptor associated kinase 2)
- GSTA1 (glutathione S-transferase alpha 1)
- AEN (apoptosis enhancing nuclease)
- HAL (histidine ammonia-lyase)
- VWA1 (von Willebrand factor A domain containing 1)
- TOB2 (transducer of ERBB2, 2)
- WIPI1 (WD repeat domain, phosphoinositide interacting 1)
- BAD (BCL2 associated agonist of cell death)
- ZNF37A (zinc finger protein 37A)
- TNKS2 (tankyrase 2)
- CCNF (cyclin F)
- AHR (aryl hydrocarbon receptor)
- TNIP2 (TNFAIP3 interacting protein 2)
- CDKN1B (cyclin dependent kinase inhibitor 1B)
- TMEM248 (transmembrane protein 248)
- TANK (TRAF family member associated NFKB activator)
- CPE (carboxypeptidase E)
- MIEF2 (mitochondrial elongation factor 2)
- DHFR (dihydrofolate reductase)
- COBL (cordon-bleu WH2 repeat protein)
- MED8 (mediator complex subunit 8)
- SPATA2L (spermatogenesis associated 2 like)
